# Natural Killer Phenotypes H3K27 GSE89484 1

Organism: Homo sapiens
Source: Enrichr library RNAseq Automatic GEO Signatures Human
Set type: genes differentially expressed between conditions of a GEO RNA-seq study

Up-regulated or higher (250):
ABCB1, ADIPOR1, AGPAT4, AKT3, ANKZF1, ARAP1, ARAP2, ARHGEF7, ARL8B, ATXN1, AUH, AXIN1, AZIN1, BACH1, BNIP3, BNIP3L, BRI3, BRPF3, BTG1, CARMIL3, CASC3, CCNG1, CCNG2, CCNI, CCSER2,
CD44, CFDP1, CIRSR, CLCN7, CLK1, COQ8A, CREBRF, CRTC2, CRTC3, CSGALNACT2, CXCR4, CYTIP, DDIT3, DDX3Y, DGKD, DNAJB2, DNAJB9, DNAJC2, DUSP10, DUSP2, EEF2, EEIG2, EGLN1, EIF4B, ENO2,
EPB41, EPG5, ERF, FAM3C, FAM53B, FAM53C, FAM76B, FAM91A1, FBXO32, FBXO34, FCHO2, FLCN, FMR1, FNIP1, FNIP2, FOSL2, FOXJ3, FOXP1, FYN, GAPDH, GARRE1, GATAD2B, GFI1, GFOD1, GGA2,
GNA13, GNPDA1, GNPTAB, GOLT1B, GPCPD1, GPI, GPR137B, GPR183, GRK5, HBP1, HDAC5, HECA, HERC5, HMGA1, HMGB2, HSF1, IFIT2, INSIG1, IPMK, IRS2, ITPKB, JADE1, JAZF1, JMJD1C, KBTBD2,
KDM3A, KDM7A, KIFC3, KLF6, KLF9, KLHL2, KLHL21, KLHL24, KLHL6, LDHA, LITAF, LSM14B, MAFG, MARCHF5, MCUB, MED13L, METRNL, MOB2, MT1E, MT1F, MT1X, MT2A, MXD4, MXI1, MYLIP,
N4BP2L1, NAPA, NAPB, NARF, NDRG1, NECAP1, NFIL3, NOP53, NPC1, NR1D2, NT5C3A, OGA, OSBPL7, OSER1, OTUD1, OTUD3, P4HA1, PATL1, PAXBP1, PCBP2, PCGF5, PDK1, PDXDC1, PER1, PHF1,
PHF3, PI4K2A, PIK3IP1, PIK3R1, PIM3, PLIN2, PMEPA1, PNRC1, PPP1R15A, PPP1R2, PPP3CC, PPP3R1, PPTC7, PRKY, PRPF39, PSME4, PTK2B, PTP4A1, PTPN12, RAB11FIP4, RAB38, RAD21, RAD23B, RALA, RANBP9,
RASA3, RASGEF1B, RBM38, RBPJ, RGCC, RGS1, RGS2, RHOBTB3, RHOQ, RLF, RNF38, RP11-437B10.1, RP11-61L23.2, RRAGC, RYK, SAFB2, SDCBP, SERINC1, SESTD1, SH2D1A, SLC26A11, SLC2A3, SLC30A1, SLC3A2, SLC43A3,
SMAD7, SMNDC1, SNHG32, SQSTM1, STAT5A, STAT5B, STAU1, SYTL3, TAF1D, TBC1D17, TCAF2, TENT4B, TENT5C, TGFBR2, TIAL1, TMEM123, TMEM183A, TNFAIP3, TOLLIP, TOM1, TOMM20, TPRG1L, TSC1, TSC22D3, TXNDC16,
UAP1L1, UBALD1, UBE2B, UBXN7, UHRF2, VAMP2, VDAC2, VEGFA, WAC, WASF2, WDFY1, WDR48, WHAMMP2, WHAMMP3, WHRN, WWC2, XAB2, YPEL1, YPEL2, YY1AP1, ZBTB10, ZNF267, ZNF292, ZNF622, ZNF654

Down-regulated or lower (250):
AARS1, ABHD15, ABI3, ACTB, ADA2, ADAMTS1, ADGRG1, ADGRG3, ADGRG5, AGAP2, AGGF1, AKAP5, ANXA6, APOBEC3F, APOBEC3G, APRT, ARHGAP4, ARHGEF9, ARPC1B, ATP10D, ATP2A3, ATRAID, B3GALT6, BACC1, BCL2L13,
BST2, BTG2, BYSL, C11orf21, C16orf54, C1orf162, C3orf18, CD226, CD300A, CD52, CDK2, CDK9, CENPB, CFL1, CHD4, CHMP6, CHPF2, CHST2, CHTF8, CISD3, CISH, CLSPN, CORO1A, CORO1B, CSTF2T,
CTDSP1, CTSW, CX3CR1, CYB561D2, CYP4V2, DBNL, DHCR24, DHFR, DPP3, DUSP6, E2F1, EID1, EPM2AIP1, ERBB2, ESYT1, EZR, FAAP100, FANCF, FASLG, FCGR3A, FGR, FUS, G6PD, GADD45B, GALNT4,
GBA1, GBP5, GIMAP6, GIMAP8, GLIPR2, GMIP, GOLGA8J, GOLGA8N, GPAA1, GPR68, GRK6, GSTK1, H6PD, HEMK1, HIRIP3, HNRNPM, HPS6, HSPA1A, ID2, IER2, IER3, IFI35, IKZF3, IL27RA, INTS5,
ITGB2, ITGB7, ITPRIPL1, JUN, JUNB, KIAA0040, KIR2DL4, KNTC1, KRCC1, LAIR1, LDLR, LDLRAD4, LFNG, LIMD2, LPAR6, LTA, LTB, LY75, MAPKAPK3, MAT2A, MCM2, MCM4, MCM5, MCM6, MGAT2,
MOB3A, MT-ATP6, MT-ATP8, MT-CO1, MT-CO2, MT-CO3, MT-ND1, MT-ND4, MT-ND4L, MT-ND5, MT-ND6, MTATP6P1, MTHFR, MUM1, MYD88, MYL12A, MYO1G, NAA40, NAGA, NAGLU, NCR1, NCR3, NDUFAF3, NEK9, NHERF1,
NMUR1, NUDT16, OBSCN, OGG1, PARVG, PCNA, PDGFRB, PFN1, PHF19, PLEKHG3, PLXNA4, PNP, POU2F2, PPIL2, PPM1M, PPP1CA, PPP1R10, PRF1, PSAT1, PSKH1, PTGDR, PTPRCAP, PURB, RAB29, RAB37,
RANBP6, RAP2B, RASSF1, RASSF4, RBL1, RBM15B, RFLNB, RFX5, RGS16, RGS19, RHOBTB2, RNF43, RP11-949J7.8, RPS6KA1, RRP7A, S100A4, SAMD9, SAMD9L, SAMHD1, SH2D3C, SH3BGRL3, SH3BP2, SLC1A4, SLC1A5, SLC25A20,
SLC27A3, SLC35A4, SLC46A3, SLFN5, SNX17, SOCS2, SPN, TADA3, TASOR, TBC1D10C, TCF19, TES, TESPA1, TIGIT, TINF2, TMEM102, TMEM229B, TNF, TNFSF10, TNFSF14, TRAF1, TRAF3IP3, TRBC2, TRGV10, TRGV7,
TRPV2, TSPAN32, TUBA1B, TUBA4A, TUBB, UBXN11, UCP2, UXS1, VARS1, VASP, VILL, VSIR, WDHD1, WDR1, WDR77, XCL2, ZC3H12A, ZC3H4, ZFP3, ZNF101, ZNF302, ZNF319, ZNF600, ZNF623, ZNF641

Study: GSE89484
